Organism: Homo sapiens
Source: CM4AI KOLF21J CRISPRi Gene Perturbation Atlas, Harmonizome

Up-regulated genes (297):
ABCB11, ABCC11, ABCG4, ABHD16B, ABI2, ABLIM3, ACSM5, ADAD2, ADAM17, ADAM29, ADAM33, ADAM9, ADGRG1, ADRA2A, AGT, ALDOB, ALPK2, ANKRD2, APOBEC3H, APOL6, ARMC12, ASIC3, ASMTL, ATAD2, ATP6V1A,
BMP5, BPNT2, BRIP1, C11orf42, C16orf54, C17orf114, C3orf70, C6orf118, C6orf15, CALHM5, CAPN15, CARD18, CARD9, CASQ1, CCDC17, CCDC28A, CCDC91, CCM2L, CCNT1, CD1D, CD274, CDC7, CDK5R2, CDKN2A, CER1,
CERKL, CFAP184, CFAP276, CHM, CHRDL2, CHTF8, CIMIP6, CLEC4C, CLIP4, CMPK2, CNGB1, COG2, COL6A5, COXFA4L3, CPED1, CPTP, CRH, CRHR1, CTH, CTSF, CTXND1, CX3CL1, CXCR2, CYP27B1, CYP4Z1,
DEFB131B, DKK2, DLL4, DNAAF6, DNAH8, DNAJC5G, DNAL1, DPY19L2, DYNLT2, EFCAB8, ELF4, ENPP7, ERVV-2, ESPNL, F13B, F8A1, FAM163A, FAM178B, FCHSD2, FIGN, FOXO3B, FRK, GABRA4, GALNT9, GDF9,
GIMAP4, GINM1, GIP, GNAO1, GPR75, GPR85, GRB7, GREP1, GRIN1, GSC, GUCY1A1, GYS2, H2BW1, H3-7, HACL1, HBA2, HDAC11, HGD, HJV, HK3, HLA-DPA1, HNRNPA1L2, HRH1, HYAL1, IFNAR1,
IL2RB, IL5RA, INHBA, INHBC, ITGA9, JAM2, KBTBD13, KCNA6, KCNH1, KCNK7, KDM7A, KHDC3L, KIF21B, KLF6, LAMB4, LBHD2, LGALS7B, LGI3, LINC02798, LOC114841035, LOC124906010, LRRN4CL, LTB4R2, LVRN, LY6G6D,
LYL1, MAGI1, MAP2, MAP7, MDFIC2, MED17, MISP3, MOGAT3, MS4A4E, MSX1, MTHFR, MUC6, MUSK, MYOC, NFILZ, NGB, NKPD1, NKX6-3, NLRC4, NOG, NOTCH4, NPAS3, NPFFR1, NR0B1, NUDT18,
NUFIP2, NUP155, NUPR1, NUTM2F, OAZ3, OPALIN, OR14A2, OR2AG1, OR52E5, OXGR1, PATE4, PCDH8, PGA3, PGA5, PGC, PIGM, PIWIL3, PKD1, PKIB, PLAC8, PLG, PLTP, PMP22, PNOC, POLR3B,
PPM1L, PPP1R14C, PPP2R2B, PRSS38, PRTN3, PRXL2C, PSCA, PSRC1, PTGIR, PTH1R, PTK6, PTPRC, PTPRK, QSOX2, RAB37, RAET1E, RASGRP3, RELA, RFX7, RIBC1, RIIAD1, RNF146, RORC, RSRP1, S100A1,
SAPCD1, SAXO5, SCYL2, SERPINA10, SERPINB2, SERPINC1, SERTM1, SGCZ, SH3GL3, SHE, SHISA3, SHROOM3, SIGLEC11, SIRPB2, SLC15A5, SLC24A4, SLC2A9, SLC37A2, SLC38A8, SLC4A11, SLC7A13, SLFN11, SLITRK6, SMIM38, SMPD1,
SNAI2, SNX27, SOX9, SPMIP1, SPMIP11, SSTR1, STEAP4, SVBP, TAPBPL, TCF7, TDO2, TDRD9, TEKT5, TEX52, TGFBRAP1, TLE2, TM4SF1, TMC2, TMEFF2, TMEM135, TMEM45B, TMIGD2, TMPRSS12, TPTE2, TRIM55,
TRIO, TRPT1, TSHB, TSHZ1, TSPAN17, TSPEAR, TTC9B, TUBGCP5, TYROBP, UHRF2, UPB1, UTRN, WDR87, WEE2, WFDC9, ZACN, ZAR1, ZDHHC5, ZNF410, ZNF831, ZNF84, ZPBP

Silenced gene: COQ3
